Organism: Mus musculus
Source: KEA3, kinase perturbations GEO library
Content: genes that change after a single kinase is perturbed (GEO study)

Genes (218):
1110003F02Rik, Fthl17a, 1810009N02Rik, Rnf225, 2410124H12Rik, 2610306M01Rik, 2810410P21Rik, 3110021A11Rik, 4432414F05Rik, 4632433K11Rik, 4833412E19Rik, 4930412B13Rik, Gata3os, 4930429F24Rik, Neudnr, Erich6b, 4930570G19Rik, 4930588J15Rik, 4931414P19Rik, 4933424C08Rik, 4933424G06Rik, 5430402P08Rik, 6330525I24Rik, 7530414M10Rik, 9630009C16,
A130006I12Rik, A330084C13Rik, A430088P11Rik, A430103D13Rik, AA386476, AA986715, Accsl, Acr, Actl10, Adrb1, Agmat, AI465300, Alas2, Alb, Ankrd63, Anxa9, Arhgap36, Asic4, Atp4a, AU021001, AU022706, B130065D12Rik, B230117O15Rik, B430105G09Rik, BB211804,
BC048562, Bcdin3d, Bco1, Bpifa3, C230021G24Rik, C77673, C79250, Ca9, Cbln2, Ccdc71, Ccl27b, Cct8l1, Cd276, Cd70, Cdhr1, Cep83os, Chst5, Clta, Cntn4, Col10a1, Cox4i2, Cyp26a1, Cyp2e1, D12Ertd125e, D3Wsu106e,
D5Buc30e, Defb11, Defb9, Degs2, Dgkk, Dhrs7c, Dlx1, Dlx5, Dnajb14, Doc2a, Dok4, Efcab12, Eno1, Epha6, Erc1, Extl1, F5, Fabp7, Flrt3, Foxb2, Foxi1, Fut9, Fxyd7, Gabra5, Galr1,
Gh, Gimap8, Gkn3, Glra1, Glra2, Gm10401, Gm10643, Gm11772, Gm13205, Ccl27al, Gm15867, Catspere2, GM19586, Gm38457, GM20249, Gm5891, Gm6756, Hapstr2, Gm7367, Gm7536, Gm9757, Gm9933, Gng4, Gpr25, Gpr61,
Gpx2, Grin3b, Hba-a1, Hba-a2, Hbb-b1, Hk2, Hpgd, Hpgds, Htr5a, Igfbp1, Insig1, Kcnc2, Kcnmb4os1, Krt27, Krt33a, Lactb, Lamp5, Lgi4, Lipt1, LOC100049077, Lrfn2, Mageb3, Magel2, Meis2, Ms4a10,
Mup7, Myh3, Neurl2, Nfe2l2, Nfkbie, Ngp, Ninj2, Nlrc3, Nlrp3, Nrip2, Obox6, Oc90, Or51b4, Olig2, Oosp2, Parp11, Parp16, Phgdh, Pigo, Pink1, Pirb, Pmfbp1, Pnma1, Pomc, Ppcs,
Prg3, Prph, Prss12, Pxylp1, Ripply2, Rnf207, Rspo1, S100a8, S100a9, Sat2, Sbsn, Sema4f, Slc25a16, Slc35d3, Slc4a5, Slc5a1, Slfn5os, Slx4, Snapc5, Sstr2, Stard7, Sycp1, Tafa2, Tarbp2, Tceanc,
Tecta, Tex15, Tigd3, Tmem169, Tnc, Tnnt1, Trdv2-2, Trim13, Tspan11, Uox, Vash2, Wfdc15a, Zfand4, Zfp39, Zfp810, Zfp867, Zfp9, Zfp296

Set: PINK1 KO MOUSE GSE60413 SAMPLE 2272
